Organism: Homo sapiens
Source: Harmonizome dataset LINCS L1000 CMAP Signatures of Differentially Expressed Genes for Small Molecules
Set type: small molecule perturbation
Association: gene-small molecule associations by differential expression of gene following small molecule perturbation
Measurement: gene expression by L1000 assay

Increased expression (13):
QPCT APLP2 SGCB IGL TIMP1 S100A2 CTSH CXCL13 1060P11.3 MAP1B MLPH IDO1 GPR183

Decreased expression (12):
- MBNL2 (muscleblind like splicing regulator 2)
- PAPSS2 (3'-phosphoadenosine 5'-phosphosulfate synthase 2)
- CD24 (CD24 molecule)
- SORBS1 (sorbin and SH3 domain containing 1)
- AKAP12 (A-kinase anchoring protein 12)
- GATM (glycine amidinotransferase)
- PDGFD (platelet derived growth factor D)
- ADGRG6 (adhesion G protein-coupled receptor G6)
- FHL1 (four and a half LIM domains 1)
- SEL1L3 (SEL1L family member 3)
- MAP7 (microtubule associated protein 7)
- ADD3 (adducin 3)

Gene set: BRD-K49669041_BX-912_BT20_3_h_3.33_um
